Organism: Homo sapiens
Source: Harmonizome dataset LINCS L1000 CMAP Signatures of Differentially Expressed Genes for Small Molecules
Set type: small molecule perturbation
Association: gene-small molecule associations by differential expression of gene following small molecule perturbation
Measurement: gene expression by L1000 assay

Increased expression (34):
FBXO11, GPX2, HSPA6, IGKC, PTPRZ1, EPS8, VEGFA, AKR1C3, NQO1, DDX3Y, GSE1, HMOX1, HBB, SNX11, 1060P11.3, HNRNPH1, CX3CR1, ZMYND8, BLNK, UCHL1, ZNF91, AKR1C2, CDKN1A, PIR, UGDH,
KLF4, RPS4Y1, TTC39A, PHLDA1, TXNRD1, SLC2A1, LY86, AKR1C1, DNAJB1

Decreased expression (31):
- FHL1 (four and a half LIM domains 1)
- TGM2 (transglutaminase 2)
- HMGCS1 (3-hydroxy-3-methylglutaryl-CoA synthase 1)
- KRT8 (keratin 8)
- DHCR24 (24-dehydrocholesterol reductase)
- TFPI (tissue factor pathway inhibitor)
- ACTA2 (actin alpha 2, smooth muscle)
- CSRP1 (cysteine and glycine rich protein 1)
- GAS1 (growth arrest specific 1)
- SLPI (secretory leukocyte peptidase inhibitor)
- GBP1 (guanylate binding protein 1)
- TAGLN (transgelin)
- STAT1 (signal transducer and activator of transcription 1)
- ADAMTS1 (ADAM metallopeptidase with thrombospondin type 1 motif 1)
- KRT7 (keratin 7)
- SOX11 (SRY-box transcription factor 11)
- CCN1 (cellular communication network factor 1)
- MICAL2 (microtubule associated monooxygenase, calponin and LIM domain containing 2)
- PDLIM3 (PDZ and LIM domain 3)
- XIST (X inactive specific transcript)
- KRT17 (keratin 17)
- GNAS (GNAS complex locus)
- UBR7 (ubiquitin protein ligase E3 component n-recognin 7)
- MAP7 (microtubule associated protein 7)
- CRIP1 (cysteine rich protein 1)
- NNMT (nicotinamide N-methyltransferase)
- FN1 (fibronectin 1)
- KRT19 (keratin 19)
- CLEC2B (C-type lectin domain family 2 member B)
- DLK1 (delta like non-canonical Notch ligand 1)
- NFIB (nuclear factor I B)

Gene list: BRD-K45278408_6-fluoro-2-(2-methylphenyl)-1,2-benzisothiazol-3(2H)-one KUC103866N_HCC515_6.0_h_10.0_um
